Gene list: Unravel Ebf1 Pax5 Dhet GSE158661 2
Species: Mus musculus
Database: Enrichr library RNAseq Automatic GEO Signatures Mouse
Study: GSE158661
Set type: genes differentially expressed between conditions of a GEO RNA-seq study

Up-regulated or higher (250):
Pitpna Znrf1 Stc2 Sox13 Dhcr24 Amotl1 Tm9sf3 Dexi Mpnd Dnajc15 Eqtn Ptov1 Igfbp4 Nr2f6 Rab4a Stard4 Dhrsx Gm9790 Rps23-ps1 Rcbtb1 Igf2r Cdkn2a Myh10 Ube2j1 Tmem165
Tspan4 Btbd2 Cyp51 Gab1 Igf2bp3 Tfpi Ift43 Zfp961 Ubn1 2510039O18Rik Ldlr Prkch Adgrf1 Carmil2 Ralb Sesn1 Naa30 Slmap 4930486L24Rik Fbln1 Eif2b2 Tmc7 Sbk1 Kcnk10 Vash2
Ifitm1 Retreg2 Dennd1a Ceacam9 Susd1 Ap3s1 Lin28b Adgrl2 Idh1 Hnf1b Ctxn1 Gopc Ccng2 Mospd2 Amfr Entrep2 Ust Uaca Hmgcr Prdm4 Cysltr1 Msmo1 Klf9 Pde3b Ndfip2
Ptpn7 Sacm1l Sqle Kirrel1 Ltk Rapgef5 C4bp Hmgcs1 Rasa1 Gpm6b Dyrk4 Mbtd1 Tnfrsf26 Zfp395 Rcan2 Eif4ebp2 Mettl21c Lrp6 Sapcd1 Lix1l Ap1ar Thrb Srebf2 Mtmr3 Garem1
Rragc Vpreb1b Rragd Stk3 Msx1 Pcmtd1 Adnp Vat1l Cyth3 Adipor2 Fdft1 Akr1c13 Cacna1h Ccni Elovl4 Zfp993 Plcg1 Dtnbp1 Pgf Sh2d5 Ttll12 Ei24 Syt1 Gm10642 Kit
Dok2 Bdh1 Fam78a Ttll11 Ctdsp2 Tspan5 Uba52rt Mknk2 Gpat3 Fbxo30 Cacna1b Magi1 Cst7 Tlnrd1 Renbp Rps12-ps3 Cmas Evl Stum Fubp3 Gabarapl1 Scamp5 Mfsd6 Ifitm2 Wls
Bri3 Sh3bgrl2 Gng4 Pip4p2 Zfp423 FUT10 Arl2bp Atp1b3 Cdhr4 Rfxap Clec4f Pcyt2 Trappc6a Kank1 Epop Fggy Hpgds Bcar3 Dennd4a Angptl2 Acsbg1 Efhd2 Lta4h Pros1 Echdc1
Gm10108 Cab39 Acsl3 Pacsin3 Mthfd2l Vipr1 Ubac1 Iqcg Usp43 Rtn4 Dstn Cbln2 Pcdh11x Cers5 Pck2 Eeig2 St3gal6 Plekha5 Ap2s1 Ufm1 Ninl Slco1b2 Dip2c Tmt1a Mbd2
Rbms1 Orai1 Chic2 Mgst2 Alpl Epb41l5 Myl10 Ptpn9 Uap1l1 a Oga Rpl31-ps8 Acvr2b Mt1 Gnas Gm10163 Rtkn Glipr2 Rgcc Gm15427 Lrig3 Prkcb Gvin5 Arhgap26 Flcn
Pdcd7 Zc3h12d Trib3 Adgra3 Phf3 Pcdhgc3 Slc39a6 Rab11fip3 Bnip3 Mpp1 Suds3 Tfrc Pde8a Cep250 Bahcc1 2900026A02Rik Tbc1d20 Mreg Eef1akmt1 Rdh11 Rab2a Adgrg3 1700113H08Rik Nab1 Ighj1

Down-regulated or lower (250):
AC132444.4 AC133103.6 Adam11 Adgre1 Adgrl4 Ahnak Aox2 Apoe Arap3 Armcx2 As3mt Atp1a3 B3galnt1 BC026585 Bcl2a1d Bpifb3 C1qa C1qb C1qc C3 C5ar1 Cacna2d1 Camkv Card11 Ccdc149
Ccl27a Ccl5 Ccnd1 Ccr1 Ccr6 Cd177 Cd1d2 Cd200 Cd209a Cd209d Cd300c Cd300c2 Cd300lb Cd4 Cd68 Cd7 Cd74 Cd83 Cdh1 Cdh5 Cfp Chdh Chil3 Ciita Cldn10
Clec10a Clec9a Crppa Ctnnd2 Ctsh Cyp27a1 Cyp4v3 Ehhadh Elane Enpp5 Entrep3 Ets2 Fam169b Fcgrt Fcna Fcrl5 Fgr Flot2 Fyb1 Gadd45g Galm Gapt GM14548 GM20425 Gpr162
Grm8 H2-Aa H2-Ab1 H2-DMa H2-DMb1 H2-DMb2 H2-Eb1 H2-Q6 H2-Q7 Havcr1 Hck Hexa Hk3 Hmgcs2 Hp Hs3st1 Hvcn1 Ifi44 Ifitm6 Igha Ighg1 Ighg2c Ighv1-15 Ighv1-19 Ighv1-22
Ighv1-26 Ighv1-34 Ighv1-39 Ighv1-42 Ighv1-50 Ighv1-66 Ighv1-76 Ighv1-81 Ighv1-85 Ighv13-2 Ighv14-3 Ighv15-2 Ighv2-2 Ighv2-3 Ighv2-5 Ighv3-6 Ighv4-1 Ighv5-12 Ighv5-15 Ighv5-17 Ighv5-2 Ighv5-4 Ighv5-6 Ighv5-9 Ighv5-9-1
Ighv6-3 Ighv7-3 Ighv8-12 Ighv8-2 Ighv9-2 Ighv9-3 Ighv9-4 Igkc Igkv1-117 Igkv1-133 Igkv1-135 Igkv10-94 Igkv12-41 Igkv12-98 Igkv13-85 Igkv14-100 Igkv16-104 Igkv17-121 Igkv17-127 Igkv2-112 Igkv2-137 Igkv4-50 Igkv4-61 Igkv4-77 Igkv4-79
Igkv4-80 Igkv5-39 Igkv5-43 Igkv6-17 Igkv6-29 Igkv6-32 Igkv8-16 Igkv8-19 Igkv8-21 Igkv8-27 Igkv8-28 Igkv8-30 Igkv9-120 Igkv9-129 Iglc1 Iglc2 Iglc3 Iglj1 Iglv1 Iglv2 Iglv3 Il2rb Jchain Klk1 Klk1b27
Lag3 Lair1 Lilra6 Lipc Lmcd1 Lmo4 Ly6a2 Ly86 Mansc1 Mcf2l Mctp2 Mmp8 Ms4a1 Myh13 Myzap Ncf1 Ncr1 Nfkbid Nxpe1-ps Oaf P2ry14 Padi1 Paqr5 Pdcd1 Pglyrp1
Pheta2 Pira2 Pirb Pkp3 Plaat3 Plbd1 Pnck Ppfia4 Ppp1r15a Ptms Ptprf Ptpro Rbm24 Ret Retnlg Rgs10 Rgs13 Rassf4 Rnd3 Rtl6 Rtn4rl1 Runx2 Sdc2 Sec24d Serpina3n
Siglech Sik1 Slc41a2 Slco2b1 Smim5 Sntb1 Sorl1 Spaca1 Spns3 Taf9b Tbc1d8 Tbx21 Tcstv6b Tgfbi Tmem17 Tnfaip3 Tnfrsf13c Trbc1 Trf Trib1 Tyrobp Upb1 Wfdc17 Xkrx Zfp575
